GSE94849 3 V 5 PINOMETOSTAT HUMAN
Homo sapiens, Enrichr library RummaGEO DrugPerturbations 2025

Study: GSE94849
Set type: genes differentially expressed after treatment with a drug or compound
Resource: https://rummageo.com/

Up-regulated or higher (448):
AREG, PID1, RASGRP3, PLXDC2, EZH2, CLIP4, PLA2G7, VNN1, TFCP2L1, GIMAP8, GOLGA7B, FBXL13, PARP14, CYP4F12, CNTNAP3, JAML, MYO5A, FRMD4B, C5AR2, ZFP36L1, KREMEN1, CYP4F3, TINAGL1, NBPF15, ZFC3H1,
ELMO3, CRACDL, TNFSF15, SPACA6, PKDCC, MMP28, SLC49A4, RCBTB2, IQSEC1, SIPA1L2, SLC20A1, ITGB5, MLKL, TTC13, GPR137B, CSMD2, NLRP12, ZEB1, CARD19, LTBP3, INPP4A, SEMA6B, CARD8, COL17A1, NTRK3,
RIN2, SPG11, WIPI1, ADGRE2, GBGT1, TMCO6, TGM2, HEATR5A, PHOSPHO1, C3orf62, CAPRIN2, PTK2, CA4, NCR1, LACC1, CAPN3, GLIS3, DDX60, ATP10D, IVNS1ABP, TOX2, JAKMIP2, MAFB, MYO1E, SPHK1,
PLPP3, AIFM2, KRT23, BEST1, KYAT1, SIRPA, CCDC136, PPL, ADARB2, BLTP1, VSIG4, PKD1L1, MAPK13, CR1, LTA4H, NRP1, PECR, ANTXR1, LRRK2, ITGA1, CDH23, PPM1M, NT5DC2, CCDC200, JAK2,
ADCY8, LMTK1, OLFML2B, GCNT4, LGALS12, TESPA1, ALPK1, ST3GAL1, APBB3, ABCC5, NLRC4, CEACAM21, IL1R1, RAPH1, PGA4, TG, SLC6A6, MLXIPL, MAP3K5, MAF, ANPEP, RIPK4, LILRA5, SLAMF8, MYBL1,
SLC25A37, TMTC1, PTPRE, COLGALT2, MPPE1, OSCAR, LHFPL2, IL1R2, DOCK5, CDA, NOD2, MILR1, SVIL, DNAJB5, REPS2, TENM4, SEPSECS, MARK3, NPL, PGAP1, EPAS1, CEACAM8, GPR84, UNC5A, MCTP1,
ARHGAP12, MPZ, FGR, TMEM63A, SLC16A6, OR10AD1, DPEP2, CCDC170, FBN2, CHST15, TARM1, TLR2, ICA1, OLAH, REELD1, NCF2, FAM135B, SIGLEC9, MCOLN1, SLC49A3, IL18RAP, TMEM117, ADARB1, SUMO4, MAML3,
FCRL1, NAV3, TDRD9, DHRS3, ANKRD34B, YPEL3, MS4A14, CMTM2, MAPK14, VPS13B, SLCO2B1, CARD14, CTTNBP2, WDR11, SASH1, SLC26A8, DENND5A, CYTH1, SIPA1L1, AOAH, ATOSB, VNN2, PRKCE, GIMAP4, PCNX1,
MERTK, KLHL2, ITGA9, ACSL1, DPYD, NRP2, ZNF81, ZFYVE16, DDIT4L, TMEM71, FCN1, SLC9A9, MCEMP1, MAP3K8, TPST1, ANXA3, DAPK2, TGFBI, NWD1, LRRC25, SIRPB1, TCP11L2, ELMOD3, CEP85L, FCGBP,
AMY2B, SGSH, SLC43A2, SGMS1, PADI4, SLC7A7, ARHGAP24, SPIRE1, ZMYND15, HAS3, SOBP, CLK4, DYNLT5, DGKA, RSPO2, DOCK10, KCNK13, KCNE1, DYNC2H1, ATXN1, TPM1, MMP9, SSC4D, MTSS1, VSTM1,
VPS8, TMEM92, CRISPLD2, NDUFA2, SYNJ1, MYH11, VAMP1, ACAA1, SETBP1, SLC11A1, EML4, ATM, SIGLEC11, LILRB2, C1D, PPFIA2, TREM2, PDK4, BMP6, AQP9, RGS3, GIPR, GFRA2, TNFRSF14, OVCH1,
ITPR2, SOS2, MX2, APOBEC3A_B, SLC38A1, LILRA1, EML6, MYO5C, MMP12, DNASE1, TRAF3IP3, CLDN7, SYNE2, CYP1B1, EXT1, TAFA2, LTF, CEACAM4, PLBD1, P2RY6, GLYCTK, MTUS1, SLC9A2, ZNF212, TMEM38A,
SCN4B, SLC51A, FAM131A, CLEC4D, RALGPS1, F5, KIAA0513, COL22A1, SP140, HECA, ABCA1, HSPA1A, UPB1, SYNE1, SH3PXD2A, TEP1, WSB1, AIM2, TMEM131L, CLDN22, GALNS, CSNK1A1L, IRAG1, ADGRE3, CDCP1,
FBN1, NBPF1, C2CD2L, COL13A1, MUC12, IPCEF1, LOXHD1, STARD5, SFXN5, TNFRSF10C, CD163, PCNX2, CCR3, LILRB5, NBPF10, DMXL2, FYB1, ACVRL1, CDK14, BCL6, ZSWIM6, FHIP1A, BMX, SIGLEC16, MSL3,
FKBP15, PTTG2, ABTB1, CHST2, WDFY3, SYTL3, YPEL4, GIT2, TSPEAR, ABCG1, MEFV, MBOAT1, PCDHB16, DDX60L, LILRA6, ZNF608, TRPS1, CD1D, KIF1B, MEIKIN, LTB4R, CLEC10A, CNIH3, FCRLB, ALOX5,
SERPINA1, PDLIM2, DOCK4, SIGLEC7, XDH, ATP6V0A1, RNF149, ACOT9, AMPD3, KRT32, CSGALNACT1, KDM7A, DYSF, EDN1, MAMLD1, ZNF354A, IL22RA2, ABCA13, CPED1, IQSEC2, CSGALNACT2, CMKLR1, MGAM2, PHF21A, CDH26,
MAML2, TMCC1, TMOD2, TREML1, DSE, SLC22A15, ADGRG3, TLR1, NQO2, CMTM1, BMP2, RAI14, MRC1, ITM2C, MYT1, TLR6, MMP8, MYCT1, CFP, TFEB, ASPH, DNAJB2, C5AR1, RNF122, CTTNBP2NL,
ADAP2, ATP8B4, RPS6KC1, BAZ2B, PGA3, LPIN2, SLC4A7, MYO1A, UPP1, FBXL5, TSPAN14, CEACAM1, CR1L, PSTPIP1, FGD4, EEPD1, TSSK2, PTPRJ, BTNL8, SLC36A1, IGFN1, FCAR, CFLAR

Down-regulated or lower (382):
PRDX1, RPL28, LIN28B, XBP1, TNPO1, DDX18, RASAL2, RPL37A, MT1E, RPS16, FARSB, SNRPB, SOD1, TMED8, RPS15, HSPG2, RPL10A, GLYAT, RPL39, DNAJC1, RPLP0, RPL37, BCLAF1, RPL21, HDAC2,
RPL22, ANGPT1, YBX3, TMOD1, KCNQ5, CLNS1A, IDI1, CHCHD2, TRAM1, BCL2, DBI, EEF1G, YWHAE, UQCRB, BZW2, ESYT2, RPL36, SERP1, GSTP1, SPINK2, MORF4L1, QPRT, TUBA1B, XRCC6, ALDH18A1,
CCDC6, H2AC11, SUB1, RPS11, LIN54, CBX2, TIPARP, GATA2, RARS1, ENO1, ANKRD28, GDI2, H3-3B, SRP72, RPL18A, TPSAB1, GPC4, CA8, TUBB, DNAJC5, CRISPLD1, RAN, MSH6, HNRNPK, MRPL16,
RBBP7, LDHB, SPART, SLC25A21, SRSF1, B3GNT7, TFRC, COMMD3-BMI1, PLAC8, ARPC3, ARHGEF6, EEF1B2, PALM2AKAP2, C3orf80, RPS4X, TPSB2, BCL11A, NKD2, SLC38A1, ERH, EPB41L2, CA2, THBS1, ARHGAP5, CAPRIN1,
DSG2, CCNA2, FAU, DDX56, PTMA, NDUFAB1, RACK1, RPL17-C18orf32, UBB, EIF1, RPL11, HSPA8, EIF3H, VMP1, CFAP97, CCNG1, AK2, EEF1A1, RPL9, RPS8, MCM4, RPL36A, EIF5AL1, NOP58, RPL6,
CYCS, MAK16, NCOA4, PARP8, IARS1, ZNF521, EIF3M, HNRNPU, ADGRL2, RPL13A, RPS21, WEE1, JUP, COX7C, IPO7, TXN2, RPL35, DKC1, GATM, MEGF10, SERPINI1, TPM4, ZBTB33, RPL4, H1-5,
RAB27B, EDIL3, G3BP1, PDCD5, MRPL13, POLR2M, ANP32B, PPIA, JPT2, RPL8, RPL3, RPL7A, CCT2, SMYD3, RPL27, RPL14, RPL26, RPL5, GARS1, ITGA4, H1-2, RPL35A, SIGLEC6, DNAJA1, FN1,
SRSF3, ZBTB16, CKAP2, C8orf33, RPS10, S100A10, H2AC14, CSNK2A2, IGF2BP1, RPL31, LRRC58, BRIX1, PDGFC, PSAT1, SAP18, RPL7, CDK6, H2AC12, CCNA1, RPS6, RPS17, HSPD1, KCNN2, CELF2, RPL27A,
FLT3, BTN3A3, SNRPD2, GPC3, RPS7, IGSF10, LY86, PRLR, NUCKS1, H2BC11, IGF2BP2, HMGB1, WT1, RPS18, NACA, RPS3A, TMSB4X, RPL29, TMEM97, TXNDC5, MPO, SCD, PTER, PABPC1, PBX3,
MAT2A, TDRD7, PALS2, GRPEL1, RPL15, ALDH5A1, MRPS35, RPS23, INHBA, RPS15A, HOXA10, NID1, H2BC4, LRPPRC, PTPRF, FABP5, BLM, TOP2B, SLC39A10, SERBP1, MEX3C, DENND1B, RLIM, ALX1, PAICS,
RPS19, KLF11, DDX3X, MCM6, C1QBP, KPNA2, PNRC1, MAD2L1, RPL34, APPL1, NRAS, MCOLN2, RPS27A, RPS12, H4C15, LDHA, RPL30, FOS, H2BC12, HS6ST1, SLC7A1, GZMA, BZW1, FKBP5, RPS14,
IKZF2, SLC39A14, PSMD10, UFM1, STRBP, POLR1F, MRPL33, IGF2BP3, HSPE1, ACSM3, NOLC1, IPO5, RPL38, MEIS1, KIF2A, RPS13, HNRNPD, HLTF, TP53RK, PA2G4, RSL24D1, RPL19, RPL18, RPL23, LMNB1,
MYB, PDLIM1, HSPA9, SYNCRIP, ATL3, HSP90AB1, RPL36AL, HOXA13, ACTG1, GSPT1, EIF5, GOLGA8M, TOMM6, KIT, RPL32, HNRNPA1, HEATR1, FGFR2, ST13, RFC3, ALDOC, COMMD3, MAST4, RPS5, PTGES3,
HLA-DRA, TAGLN2, CSTA, TIMP3, CYP51A1, RPSA, RPL23A, TYMS, CCT8, UBE2E1, RPS3, STMN1, MDH1, FAR2, RPS25, RPL41, KDM1A, SLC45A3, SOCS2, VMA21, HSP90AA1, SF3B6, ADD2, SINHCAF, CLIC4,
ARHGDIB, EIF3E, TRIM44, TPD52, NPM1, ZDHHC2, TAF4B, YWHAQ, WDR43, GORASP2, CD109, TRIM71, TPT1, RPS24, NCR3LG1, EIF3L, LRRC59, RPL12, WDR36, GMPS, RPS2, PGK1, H2BC5, PRELID2, TRA2B,
PSMA2, HMGCS1, LANCL1, GNL3, TWIST1, SNU13, YWHAZ
